CPC008 PC3 24H-BRD-K79554012-10.0
Homo sapiens, Enrichr library LINCS L1000 Chem Pert

Set type: genes differentially expressed after treatment with a drug or compound
Resource: https://clue.io/

Up-regulated or higher (17):
PTCD1, HMG20B, DDX19A, ZBTB3, BNC2, TMEM97, EVX1, ASB4, PTK2B, ADRA1A, ERAP1, CALCOCO1, DRAM1, CXCR3, MELK, HNRNPH2, ERGIC3

Down-regulated or lower (7):
- MAP2K2 (mitogen-activated protein kinase kinase 2)
- MEIS3P1 (Meis homeobox 3 pseudogene 1)
- MTCL1 (microtubule crosslinking factor 1)
- NBR1 (NBR1 autophagy cargo receptor)
- NCR3 (natural cytotoxicity triggering receptor 3)
- NOX4 (NADPH oxidase 4)
- RAB3GAP2 (RAB3 GTPase activating non-catalytic protein subunit 2)
